Organism: Homo sapiens
Source: Harmonizome dataset LINCS L1000 CMAP Chemical Perturbation Consensus Signatures
Set type: small molecule perturbation
Association: gene-small molecule associations by differential expression of gene following small molecule perturbation
Measurement: gene expression by L1000 assay

Increased expression (15):
GAPDH ID4 NR3C1 CDH2 ZNF134 RGS11 KLHL11 ZNF460 SNHG14 RPL6 ZNF586 ADAM10 FRS2 KCNC1 TLL2

Decreased expression (4):
- NFATC3 (nuclear factor of activated T cells 3)
- CHN1 (chimerin 1)
- GRB7 (growth factor receptor bound protein 7)
- ESR2 (estrogen receptor 2)

Set: BRD-K65081680
